Organism: Homo sapiens
Source: Enrichr library LINCS L1000 Chem Pert
Set type: genes differentially expressed after treatment with a drug or compound
Resource: https://clue.io/

Up-regulated or higher (148):
TMEM50A BMP3 OTOF AP2B1 ANAPC5 CLPX EPRS1 RABEPK AGA ATF2 GALNT3 CCDC144A CA4 SMC1A PTPRF NAXD TRIM13 CACNB2 ARHGAP33 APOOL ARHGAP28 CLASP2 C2orf68 QPCTL ACOX1
ARIH1 SPP1 CDK4 FRS2 AHCYL2 CEP76 LOX CD47 NR0B2 CACYBP ABI2 GABPB1 GTPBP8 WASHC3 ADAR CAD IPPK CHRND DLGAP4 B4GALNT1 CACNA1D AGL HUS1 IL16 CLTA
FXYD5 EP400 CASP6 DTL CNOT1 CDS2 ZNF814 MAPRE3 AIRIM ALDH9A1 CDK2 ZNF813 CHMP2B ANK2 CD58 CPNE6 CLCN7 SCCPDH DPT ALDH1L1 KCNQ1 APOE ATXN2L CDC14A G3BP2
KLHL27 ARMC6 GPR12 CLDN18 FGFR2 NR0B1 HDAC6 ZNF329 HBB DLGAP1 DSTNP2 DGCR8 STK10 ITGBL1 LCP2 ANKMY1 CA12 TRIM2 GGTLC1 CRISP3 GTF3A ALOX5AP CDC45 NOTCH1 DENR
PLA2G2E GRAMD2B DSG2 BHLHE40 KCNMA1 CLEC1B CCL8 CIZ1 RPL39L GMNN ACOT7 BCLAF1 GART HLTF GGT1 ASB6 BICD2 ATP6V0E1 CDK13 DGCR6L NRF1 ZNF816 DNAJC9 ZC3H13 ALG12
EP300 BATF PMAIP1 PTK2B PLS1 ELP4 AVIL COL1A1 DYRK2 GNB5 CHRDL1 CFAP45 HRAS AKIRIN2-AS1 MISP DNASE1L2 CASKIN2 CTSE CRK NSUN5 CBFA2T2 RUVBL1 MSH6

Down-regulated or lower (63):
AASS, ACKR1, ADAM18, ADAM3A, ADCK2, ADRA2A, AKT1, ANXA11, AP3D1, APOOL, ARHGEF2, ARID5B, ASRGL1, ATF7IP, BCLAF1, BGN, BRD4, C11orf71, CACNA1A, CALU, CARMIL1, CCDC59, CCND2, CD320, CD47,
CDC42EP2, CDKN2D, CLSTN1, COPZ2, CORIN, CTBS, CTDP1, CTDSP1, CTR9, DEPDC5, DRAM1, DSN1, EIF3M, EVA1B, GFI1B, GRN, ICAM1, KCTD5, LCOR, MCUR1, MIIP, NOX4, NPAS2, PRCP, RETREG2,
REX1BD, RGS2, SLC5A6, SLCO5A1, SPDL1, SSBP2, STAMBP, STIMATE, TSKU, URI1, VCAN, XBP1, YJU2

Gene set: CPC003 HA1E 24H-thiothixene-10.0
